BRD-K45399554_CAM-9-027 BRD-K45399554_A375_24.0_h_10.0_um
Homo sapiens, Harmonizome dataset LINCS L1000 CMAP Signatures of Differentially Expressed Genes for Small Molecules

Set type: small molecule perturbation
Association: gene-small molecule associations by differential expression of gene following small molecule perturbation
Measurement: gene expression by L1000 assay

Increased expression (84):
1060P11.3, ACAT2, ALDOC, ASS1, ATP2B4, BEX1, CALD1, CALM3, CALR, CAPN1, CCL20, CD200, CD74, CDH1, CLC, COL10A1, CPA3, CPE, CPQ, CRABP2, CYP51A1, DHCR24, DHCR7, DHRS2, EBP,
EPHX1, ERG28, EXT1, FADS1, FADS2, FASN, FDFT1, FDPS, FST, GM2A, HLA-B, HMGCR, HMGCS1, IDI1, IGFBP2, IGFBP5, INSIG1, IPO13, IRF6, ITM2C, LDLR, LMO3, LOC100505650, LRP8, LSS,
MAOA, MFAP5, MKNK1, MSMO1, NUPR1, PCSK1N, PEG3, PLN, PRUNE2, PTGS1, QPCT, QPRT, RGCC, RNF128, ROBO1, S100P, SCD, SELENBP1, SERPINF1, SFRP1, SLC25A1, SLC2A6, SLC5A3, SPINK1, SPON1,
SQLE, SREBF2, SST, STAR, TKT, TM7SF2, TRIM2, VEGFA, ZBED2

Decreased expression (75):
ALDH2, AASDHPPT, CAPZA2, DLD, KLF4, HAT1, RGS1, DLC1, NBN, TPM1, AKAP7, ODC1, TCIM, VOPP1, TOP2A, UAP1, IGFBP4, KRT14, EBNA1BP2, KRT10, PPA1, IDH3A, SPINK2, HOXB7, MGLL,
ID1, ABCG1, LYPLA1, IL18, CSE1L, NETO2, HSPA1A, NNMT, CDC25B, SACS, TSPAN13, GALC, CENPA, YTHDF1, DKK1, F2RL1, ANXA3, TM4SF1, MET, PLS3, GOLM1, FAM30A, ID3, ADGRF5, TFPI2,
SNAPC1, CHSY1, CRYZ, PRPF4, PFKFB3, KRT17, PROM1, UGCG, DLGAP5, HLTF, TFAP2B, MIOS, TGFBR2, ELP1, USP1, SRGN, ATF1, IGFBP7, RHOBTB3, KIF23, ACOT9, PAICS, CDC42, PGAM1, IGF1R
